Set: GSE140322 0 V 2 IMATINIB HUMAN
Species: Homo sapiens
Database: Enrichr library RummaGEO DrugPerturbations 2025
Study: GSE140322
Set type: genes differentially expressed after treatment with a drug or compound
Resource: https://rummageo.com/

Up-regulated or higher (490):
A2ML1, ABCB10, ABCB6, ABCG2, ABRAXAS1, ACAP3, ACKR1, ACSF3, ACSL6, ACSS1, ADAM8, ADAMTSL4, ADD1, ADD2, AGPAT4, AGRN, AHRR, AHSP, AK1, AKAP3, ALAD, ALAS2, ALDH3B1, ALPP, ANK1,
ANKRD36C, ANKRD63, ANKRD9, ANO1, AOX1, APOL3, APPL2, ARHGAP23, ARHGAP28, ARHGAP45, ARRDC2, ARRDC4, ART4, ARVCF, ASIC4, ASTN1, ATPAF2, BEST3, BLVRB, BPGM, BRCA2, BRIP1, BTG2, BTRC, C10orf71,
C11orf21, C12orf56, C17orf78, C1orf116, C21orf58, CA1, CABLES2, CACNA1F, CARNS1, CCDC142, CCDC22, CCDC27, CCDC88B, CCNDBP1, CD58, CD93, CDK14, CELF6, CENPI, CENPM, CEP192, CHST2, CHTF18, CITED2, CLDN5,
CLEC2D, CLIC3, CMKLR1, CNGB3, CNPY4, COL18A1, COL23A1, COL25A1, CPQ, CR1, CR1L, CR2, CRTAC1, CRTC1, CSPG5, CUL9, CYBC1, CYBRD1, CYP3A5, DAPP1, DCDC1, DDI2, DEGS2, DENND4A, DGCR6L,
DGCR8, DHFR, DHRS13, DMTN, DNAH3, DNAJB2, DNAJC28, DNAJC9, DPEP2, DPF3, DPYD, DSPP, DTX3L, DUSP21, DUXB, DZIP3, E2F2, EEIG2, EFCAB13, EGFL8, EHBP1L1, ELOVL1, EMP2, ENDOD1, EPB42,
EPM2AIP1, EPOR, ERBB2, ERC2, ERI2, ERMAP, ERV3-1, ESPN, EXOC3L1, EXOC3L4, EZH1, FAHD1, FAM149B1, FAM20C, FAM227B, FAM53B, FANCA, FAXDC2, FECH, FGFR3, FHDC1, FKBPL, FLOT2, FN3KRP, FOXRED2,
FRMD4A, FRMD8, FRYL, FSTL4, GAB3, GABPB2, GABRR1, GALNT10, GALNT5, GALNT6, GATA5, GBGT1, GCLC, GEN1, GLB1, GLIPR2, GLMP, GLYAT, GNAL, GPLD1, GPNMB, GPRIN1, GSTM2, GTF2IRD2B, GUK1,
GYPB, GYPE, H3-3B, HAUS4, HBA1, HBA2, HBE1, HBG1, HBG2, HBQ1, HBZ, HCN3, HEMGN, HMBS, HOMEZ, HSF4, HTR2C, HTRA2, ICA1, ICAM4, IFIT1, IFIT3, IKZF1, IL17REL, IL27RA,
IL40, INHA, INPP4A, INSR, IQGAP2, ITGB3, KANK2, KCNT2, KEL, KIAA0513, KIF19, KLF1, KLF10, KLF3, KLHDC8A, KLHL12, KLHL22, KLHL32, KNDC1, KNTC1, KRABD2, KRT13, KRT36, LILRA6, LMF1,
LMO2, LMOD1, LOC107987479, LPA, LRIG1, LTBP1, LYSMD4, LZTS1, MAMLD1, MAP3K15, MARCHF9, MELTF, MFSD2B, MGST3, MICALL2, MIMS2, MINDY4, MOB3C, MOGAT3, MPPE1, MRC2, MTERF2, MTNAP1, MXD3, MXD4,
MYBL2, MYL4, MYO15B, MYO18A, MYO18B, NAGK, NEB, NHLRC4, NINJ2, NLRC5, NLRX1, NOXA1, NPL, NPRL3, NR1I2, NRBP2, NT5DC4, NXPH3, OAS3, OAT, OBSCN, OBSL1, OGG1, OPTN, OR10Z1,
OR52A1, OR52A5, OSBP2, PABIR3, PACSIN1, PAGE2B, PALM, PAPLN, PAQR9, PARP10, PARP12, PATL2, PCMTD2, PGM2L1, PHOSPHO1, PHYHD1, PIGQ, PIGU, PIGZ, PIK3AP1, PIK3R2, PKDCC, PKDREJ, PKLR, PKMYT1,
PLAAT4, PLEKHA7, PLEKHG6, POLA2, POLK, POLL, POU3F2, POU6F2, PPOX, PPT2, PRDX2, PRR5, PRRT1, PRX, PRXL2B, PSD3, RABL2A, RASA4B, RASGEF1C, RBBP8NL, RBM12B, RBP5, RELN, RFESD, RGCC,
RGS17, RHBDL3, RHCE, RHD, RIMS3, RLN3, RMDN2, RNF123, RNF138, RNF19A, RNF215, RSRP1, RUNDC3A, SAMD9, SCARF1, SCIN, SCNN1D, SDSL, SEC14L2, SEC14L6, SELENBP1, SELENOP, SEMA3F, SERHL2, SFR1,
SFRP5, SH3BGRL2, SH3GLB2, SHC4, SIPA1, SLC11A2, SLC12A7, SLC22A4, SLC22A5, SLC25A37, SLC25A39, SLC29A1, SLC30A1, SLC30A10, SLC34A3, SLC37A4, SLC39A8, SLC45A3, SLC4A1, SLCO1A2, SLFN13, SLFN14, SMIM1, SMIM29, SMIM5,
SNAI3, SNX22, SOD3, SORD, SPAM1, SPATA33, SPATA9, SPC24, SPECC1, SPIRE2, SPRR2F, SPRYD4, SPTA1, SPTB, ST3GAL2, ST6GALNAC4, ST8SIA6, STEAP3, STK10, STK31, STMN3, STOML1, STOX1, STRA6, STRADB,
SYCP2, SYTL2, SZT2, TAL1, TANGO2, TCF24, TESC, TFR2, TFRC, THBS4, THG1L, TINAGL1, TLCD4, TMC6, TMC8, TMCC3, TMEM131L, TMEM14B, TMEM14C, TMEM191C, TMEM44, TMEM50B, TMEM63A, TMEM80, TMPRSS4,
TMT1A, TNFRSF14, TNFRSF1B, TNFRSF25, TNFSF10, TNK2, TNS1, TNS3, TONSL, TP73, TPGS2, TPRA1, TRIM21, TRIM45, TRIM52, TRIM56, TRIOBP, TSC22D1, TSLIG3C, TSPAN17, TSPAN32, TSPAN7, TSTD1, TTPAL, TUBB,
TXNIP, UBTF, UGCG, UROD, UROS, USP51, VENTX, VILL, WDR81, WDR88, WNK4, XK, XNDC1N, YPEL1, YPEL3, ZBED8, ZBTB4, ZBTB42, ZFP62, ZFPM1, ZIK1, ZNF107, ZNF226, ZNF268, ZNF33A,
ZNF347, ZNF474, ZNF527, ZNF528, ZNF530, ZNF534, ZNF546, ZNF665, ZNF69, ZNF696, ZNF713, ZNF76, ZNF83, ZNF837, ZNFX1

Down-regulated or lower (961):
HJV, DNAJC1, OXCT1, RNF11, SNX25, SAMD5, KRT10, SMAGP, RAP2B, AKIRIN1, HIGD1A, ATG2B, RDH11, AKR1C2, CCNH, GFPT1, CTSH, MMP17, FAM47E-STBD1, VCL, PRKAR2A, KLC3, NT5DC3, ALDH1A2, PHTF2,
MGST2, IKZF4, DPY19L1, OTUD6B, SERPINB6, ELAPOR2, RASA3, STING1, EDEM1, NIBAN2, ELOF1, HSPA9, DUSP10, HEPH, CCDC71L, CYP51A1, LCA5, NMU, WDR41, AMOTL1, PTPRS, MEX3C, IMPA1, PDIA5, KLHDC10,
NAPG, STAT3, NARS2, FCGR2C, LDLRAD3, ADAMTS3, LTN1, TRPV2, LRRC61, ARHGAP6, KSR1, SLC7A11, ERO1A, ENTHD1, HS3ST3A1, LCP2, SEL1L3, FLNB, FCHO1, TAGLN2, STARD4, HSP90B1, PIBF1, DAB2, PLEKHB2,
PPIB, PRELID3B, NDUFAF4, ARL4A, FYCO1, PDE2A, PLTP, SCYL2, TMEM161B, PFDN2, RAC2, TMED3, CYCS, CHORDC1, ILRUN, CAVIN2, ARL8B, ARHGAP18, TRIM6-TRIM34, HOMER2, GBE1, ACLY, HLA-E, MTM1, INPP1,
IL4R, SH3BP2, TMED7, RBM7, CHCHD2, ZMPSTE24, PPFIBP1, OSTC, RAB3GAP1, COG5, MYL12A, TMTC2, VPS37A, TCEA1, SDF2L1, NDUFAF2, SERPINC1, ARID5B, ZNF275, PTGDR2, LRRC8D, DHRS7, GOLT1A, YRDC, MDH2,
SMYD3, MARS1, AMFR, ITM2A, ZNF184, NCOA3, MCTS1, MMP12, SORT1, COX8A, AREG, WDR47, HEY1, CTNNA1, ACE, KDELR2, PDE4DIP, SRGN, B3GNT2, OSER1, ASPH, MTMR4, GNPNAT1, VDAC2, IRGQ,
AKNA, CEBPD, SLC26A2, PLK3, RAB27A, IDH1, STARD3NL, PTTG1IP, GPN3, SCG3, IARS1, UBE2S, ECE1, MYB, CEP55, ALG3, ANXA1, NFKBIA, ADAM17, FAM216A, GSR, VIM, EIF3M, PSMA6, CNBP,
AIG1, COTL1, SIGLEC12, PTP4A2, AHCYL1, SMIM13, YARS1, VARS1, KIF21A, CFH, BUD23, RCSD1, RBM47, ETV1, TMEM268, SLC31A1, LY6E, PORCN, FAM171A1, NUB1, SLC38A2, PLIN2, COLGALT2, SPTAN1, GMPPA,
DCAF13, CXCL2, MITF, MAFF, CNKSR3, CCDC47, COMMD7, GLS2, DNAJB9, MCMBP, AK6, CHAC1, RTN4, LEPROTL1, TARS1, CMTM6, VSIG2, CFAP161, YWHAG, DNAJB14, GRAMD4, EEA1, PHGDH, ESRRB, CNOT7,
ERLIN1, HOOK2, ELOVL7, DDX39A, ATP2A2, LRP12, FMNL1, SOSTDC1, RASSF3, NCKAP1, CREM, CCND2, COX7A2, MTMR6, PPP2CA, PBK, PTPRC, NAMPT, EPHX2, NUDCD1, GAB2, SPATC1L, DESI2, CDK19, CCDC74A,
EIF4A1, HAX1, DIPK1A, SMURF1, MOB3B, CCNY, LCLAT1, INHBE, ACTN4, VEZT, SCARB2, PALMD, SLC2A3, ARHGAP21, RAB38, NCAPG, ETV4, YIF1B, SCOC, MLC1, RDH10, PIM3, ALDH6A1, AAK1, MCCC2,
PTPDC1, BPNT2, PAQR3, TIMP1, BCAT1, DERL3, RNF181, ATP6V1B2, FDX1, GALK2, LRRC8C, PDHX, ERN1, CTR9, TPD52L1, NAAA, KIF21B, IL23A, PEMT, PIWIL4, ALDH1L2, MYO3B, MSANTD3-TMEFF1, C1QBP, THRB,
NSMAF, KDM5B, SINHCAF, CRYAB, POLR3D, SNX5, RHOH, MIIP, GIPC3, SCAND3, TMEM33, ZYX, TMEM273, PIP4P2, UBE2E1, CASS4, CD2AP, LMBR1L, LAPTM4B, COMT, CYB561, IRF2BP2, RNF24, RANBP9, SOX5,
GYG2, SRMS, DBNDD2, PELI1, FRRS1, SLC4A7, QPCTL, DDX56, PIMREG, GRID1, ETV5, SENP7, YIPF2, SNAPC3, PRPF40B, ENPP3, TMEM209, NOP10, MTHFD1L, TAFA2, SPI1, FCGR2B, TMEM263, CFAP97, IRF2BPL,
MLLT11, SLC2A14, TMEM156, GRK3, GPSM3, SUSD3, FKBP14, S100A9, CAP1, ZDHHC9, IFT57, NLK, NFXL1, CD53, LONP1, FGF13, VMA22, SLC25A32, SEC24D, WDR3, ZNF697, FNDC3A, ITGA5, ITPR1, PLCL1,
CEMIP2, SLC25A29, SND1, CAB39, ZHX1, LOC102724023, MECOM, WDFY2, NNMT, HDAC7, PPP1R16B, GPT2, TOMM70, XPO5, AVL9, LIPG, HOXB3, TMSB4X, MTDH, THAP1, TMOD2, RAB31, IPMK, GARS1, XBP1,
TUFM, LRP8, GRIK5, EIF4EBP1, CLPP, NR6A1, NDUFC2, GDNF, HSPA5, SLC19A2, GPR63, ABI2, SLC25A25, BNIP1, EDEM2, MFGE8, POFUT2, MGAT5, CALU, NPTN, UGP2, MPZ, JAK1, ACSS2, SGPP1,
EIF3C, CNST, TLNRD1, NME7, LRP6, SLC3A2, CD69, NTRK1, DNAJC10, RAPGEF2, MED12, TFE3, EXTL3, ZFAND5, RPN1, P2RX1, C2CD2L, ADTRP, PRKCSH, MLEC, TEX19, LONRF2, IL2RG, TMED5, AMN1,
PTBP3, COA6, TES, ATP5MC3, TWF2, BCL2, PSMD14, ATAD1, GTSF1, H3-3B, SERPINB9, CORO1A, SLC16A1, SEC23A, MAN1A1, ANTXR2, MPC1, SLC35B1, ECM1, FBXL13, SEL1L, TGIF1, FAM89A, MRPL3, STOM,
LMAN1, ULBP2, TUBE1, INTS10, PPM1H, IL16, TNFRSF21, USP25, CNIH1, TMEM147, LIMA1, EXOC6, PIM2, SAMD8, EVA1B, HNRNPLL, ACAD11, PYURF, IL6, STAP1, RRBP1, MYDGF, GALM, GPAT3, SYBU,
KLF15, ARG2, HOXB2, ATF6, ARMC12, CD3D, YARS2, SPRED1, IQSEC2, GRPEL2, DCUN1D5, NOLC1, CHMP2B, PRKCI, OSTF1, CCDC50, KALRN, ST6GAL1, HHEX, REEP2, FNBP1, P3H3, PLCB2, PLEKHF1, HIVEP2,
PNO1, KCNH8, EPB41L2, NCOA7, PCDHB16, PKM, SETD7, GDF15, UNC13D, RPL39L, ENTPD7, UBE2L3, LHFPL2, IGFBP4, ITGB5, RAP2C, BZW2, PRKCB, SLC38A1, S100A13, DLAT, NHP2, TP53BP1, SEC11C, ACSL1,
DTD1, LYPLA1, TGFBR1, ASNS, SLC39A9, SELENOI, LRCH2, EMP3, DNAJC25, TMSB10, LGALS1, CD80, SLC7A1, C3AR1, FAM107B, RAB8B, BABAM2, DNAJC12, BLTP3B, RAB11FIP1, GMFG, DDIT3, VDR, PABPC1L, ALAS1,
MCFD2, CISH, HBS1L, RAP1B, EREG, SLC35F2, MYL6B, ACTR6, SERP1, FLNA, CRYZ, TNFAIP3, IL10RA, SSR3, RSL24D1, ARHGEF6, TPMT, ZNF280B, PTGER3, SMURF2, NQO1, RFK, ASS1, CYP26A1, VAPA,
SUCLG1, PROS1, CD163L1, STT3B, PNPT1, STK26, MYADM, PSAT1, TBPL1, CEBPG, FAM13A, RALA, FKBP4, SH3TC1, SLC7A3, CPT1C, CARD11, CLDN12, FDFT1, ALDH1A1, WARS1, EIF4G3, NCAM2, ACBD7, PRPF38B,
ANGPT1, TBX1, SCARB1, MAPK6, FABP5, CEP70, SLC7A6, TAF4B, SPRY4, NFIL3, S100A11, SH2B3, RCOR1, KIF5B, UBALD2, TTC7B, CSTA, INTS13, NFKB2, BNIP3L, LONRF1, YBX3, NOMO2, RAB28, KCTD10,
RTN3, NECAB1, TGOLN2, TRPV6, MRPS35, ASCC1, SLC10A4, LLGL1, GATA2, PLAU, RABGGTB, BTBD10, YES1, PIP5K1A, USP47, GK, TXNDC17, SCN9A, GLO1, STON2, SEC23B, PRMT1, XPR1, SHMT2, NOMO1,
TMED2, NGFR, HECW2, RIPK2, RAB5A, EXOSC5, HSPA1A, NR5A2, TIPRL, HMBOX1, TRAM1, CLCN5, CAMSAP2, PTEN, FNDC3B, C8orf88, FYTTD1, CPNE8, CMSS1, ANKRD27, EIF5AL1, EBPL, SEC14L3, LDHB, FAM135A,
PIGY, GAD1, SLC39A14, SPTBN1, FOXA2, SLC6A6, TNFRSF10B, UAP1, EEF1AKMT4, AMPD2, LDHD, NEU3, ILF2, DOCK11, MTHFD2, NFE2L2, ADAM10, AHCYL2, BCKDHA, VEGFA, SNCG, GNG12, SIAH2, SLC25A33, BOD1,
STT3A, AKAP11, SDHD, ATP6AP1, SSR2, EFHD1, DNAJB11, WDR45B, POLR3G, PCNP, NME1, HSPA6, ESYT1, GOLT1B, DDX59, SNRNP48, MSN, PROCR, MEIOSIN, FAM3C, ATP2A3, HMGCS1, CD33, VAV1, LRIG3,
GLUL, ZBTB10, BCLAF1, TSEN15, ABCF2-H2BK1, IGF1, ZNF395, HMGN4, NDFIP1, MBTPS1, ANKRD28, CXCL3, PDIA6, HERPUD1, ATP5F1B, IDH3A, FBXW11, ACSL4, PSMA1, RCHY1, APOL4, SEC61A1, ADGRB3, KCNJ8, KIF3A,
NUCB2, PYGL, CCPG1, CSRNP1, IFITM1, JUN, CFAP73, SELENOT, KIF2A, ANXA3, MANF, TMEM158, CALB1, HES6, STXBP5, MBNL2, KIFC3, ADAMTS14, NOL7, LTV1, LARS1, CEP97, ACTG1, MAFG, SOCS4,
CCNB1IP1, LAMB3, SSR1, TIPARP, SERPINB1, WRAP53, KIF13A, RALB, UBA6, POLR3B, BCL2L1, AKR1C1, NUP58, LYSMD2, HAPSTR1, SMIM3, EIF4E, DNAJC18, TTC5, EHBP1, PPP2R5A, CSNK1E, KATNB1, PPM1E, S100P,
DCHS2, CIB1, TXNDC5, TRIB3, RYBP, RIOX2, RHOG, P2RX5, CREBRF, PLP2, SLC71A2, SOAT2, PHACTR2, PPP1R9B, ADGRG1, TAOK3, TMEM100, TUBB2B, PTPN1, FUT8, PPP1R18, LRRC8B, DDIT4, TAX1BP1, PIK3CG,
GCLM, ETFDH, SARS1, ACSM3, CD164, JUND, RNF182, B4GALT3, GTF2E2, POTEF, TNPO1, SORBS1, NQO2, RRAS2, MYL12B, OSBPL3, RHEB, SLC27A2, TPP2, VDAC1, TPM4, ITPRIP, KCNH2, PLPPR3, SDHB,
CBFB, SARAF, MAP1B, SNTA1, ADAM9, SRC, SAMSN1, KLHL6, TXNDC12, FYB1, DAPK1, RUNX1, FCGR2A, SMAP2, CPNE3, CLIC1, REXO2, HS3ST3B1, CCT5, MYC, TM6SF1, FAM241A, MBNL1, ST3GAL4, LYN,
SSBP2, ADGRV1, CPEB4, IQGAP1, SMIM30, CD55, CD52, MARCKS, NFATC4, LEPROT, HSPA13, RUVBL2, SLC7A5, HYOU1, PER1, GPR3, IL20RB, UBE2F, CKS2, COL6A5, C4orf46, XPOT, TOP2B, NAV1, RGS3,
TGFBR3, VMP1, CTSC, FADS2, DNAJC3, ERI1, RAB6A, PSMD13, ZBTB11, SOCS2, VSIG4, SRFBP1, ITGB1, TMED9, TSC22D2, DPAGT1, PLEKHA8, HSPA1B, DCTN6, TMED10, SYT12, ATF3, RNF44, HSD17B7, SGPL1,
NDUFB4, CARS1, PPM1B, TMBIM6, CDC50A, SPCS3, DNMT3B, STC2, USP5, SETD3, NAA11
